Silenced gene: ZBTB7C
Species: Homo sapiens
Database: CM4AI KOLF21J CRISPRi Gene Perturbation Atlas, Harmonizome

Up-regulated genes (234):
ACOT1 ACTR2 ADAM18 ADGRE3 AGMAT AGPAT4 AKR7L ALOX15B ANKRD60 ANXA3 AP1G2 AQP1 ARHGEF25 ASB15 AVPR1A BEST3 BHMT2 BOLA2 C13orf46 C15orf61 C19orf67 C1orf141 CALHM1 CATSPER3 CCDC88A
CD3G CD80 CDH17 CDH3 CEBPE CELSR1 CEP295NL CERKL CFHR4 CHRFAM7A CHRNA1 CIDEA CKS1B CLCA1 CLRN2 CMTM2 CNGA3 CNRIP1 CPB1 CREG2 CRYGA CTAGE4 CTRL CYP26B1 CYREN
DCAF8L2 DDB1 DEFB134 DISC1 DLK2 DNAJC22 DOCK11 DYNLT3 EBLN1 EGR2 EIF2AK4 EPB42 EPHB3 EXOC3L4 F7 FAM181B FAM220A FERMT2 FGF16 FNDC8 FOXP3 GABRA6 GABRQ GAL3ST2 GALNT5
GK3 GLYATL1B GNRHR GPR52 GPR83 GPRC5D GPT GRAPL GREP1 GYS2 H3C13 HAGH HAMP HBG2 HCN2 HES2 HES5 HIC1 HIC2 HLX HP HTR6 HUS1B ICAM5 IDI2
IFI27 IFIH1 IL12RB2 IL18R1 IL1RAP IMPG2 KCNA1 KCNA5 KCNK16 KLK6 LEP LHX6 LIPK LIX1 LMOD2 LMTK2 LMX1A LOC124906892 LONRF2 LORICRIN LRRC74A LURAP1L LYG2 LYRM1 MACROD2
MAGEA10 MAGEB2 MBOAT7 MEP1A METAP1D MGMT MGP MOS MSX1 MUC16 MUC17 MUC5B MYLK2 MYMK NEURL3 NEUROD4 NLRP3 NLRP9 NOX1 NR4A3 NUDT12 NXF2 ODF1 OIT3 OOSP3
OR14J1 OR1L6 OR2A1 OR2J3 ORM2 OVCH1 P2RX2 PANX3 PBOV1 PDYN PGBD4 PGBDF PIGF PIK3R6 PITX3 PLP1 PMCH PNLIPRP1 PODN POLR1C POLR2B PRAP1 PRB1 PRDM1 PRSS41
PRSS57 PSAPL1 PSME1 PTCRA RAG1 RALY RBKS RD3 RGR RIMS4 RLN3 RNF139 ROPN1 RPEL1 RTL9 S100G SCRT2 SDHAF3 SDSL SERPIND1 SHROOM2 SLC16A10 SLC19A2 SLC25A27 SLC25A41
SLC27A1 SLC4A1 SLC60A1 SNX30 SOST SPATA31H1 STAB1 STAP1 STX11 SULT6B1 TBCD TBX20 TCF23 TEX13C TFEC TFF3 TGM7 THTPA TMEM121 TMEM150B TMSB15C TNFRSF4 TPPP2 TPSB2 TRARG1
UGT2A1 UGT3A2 VN1R1 WDR97 WTIP XCL1 XKR3 ZAP70 ZNF419
